Gene list: Basophils Prime Group Neuropeptide-Mediated GSE150791 1
Species: Mus musculus
Database: Enrichr library RNAseq Automatic GEO Signatures Mouse
Study: GSE150791
Set type: genes differentially expressed between conditions of a GEO RNA-seq study

Up-regulated or higher (249):
Abcf3, Abhd15, Abhd3, Ccr10, Actb, Actb-ps1, Adap1, Adarb1, Adissp, Agpat1, Ahcyl, Ak2, Alkbh4, Alkbh5, Als2, Ampd2, Ap1s1, Apex1, Aqp3, Arg1, Art4, Asphd2, Atic, Axin2, B3galt4,
Bcar3, Bcl3, Bcl6, Bri3bp, Ca5b, Calhm2, Camkk2, Capn1, Capn15, Carm1, Ccdc88c, Ccnb1ip1, Ccr6, Cd44, Cd82, Cdc42ep3, Cdk6, Cdkn2d, Chmp1a, Chpf2, Chst2, Clasp2, Cnih2, Cnot3, Cnot9,
Cphx1, Creld1, Crkl, Cxcl3, Cxcr6, Cyb561a3, D630039A03Rik, Dhx34, Dnaaf19, Dnajc7, Dnmbp, Dync1li1, Dyrk1b, Edn3, Eef2, Egr3, Eif4ebp2, Eif5a, Eif5a2, Elfn2, Eml2, Endod1, Hlf, Evi5, Exosc6,
Fastk, Fastkd5, Fbxo5, Fkbp7, Fn3krp, Fxr2, Gar1, Gart, Gcat, Rgs16, Gfi1, Glrx, Gm10073, Gm10689, Gm1123, Gm11353, Gm12070, Gm12693, Gm12751, Gm12870, Gm13231, Gm13394, Gm15387, Gm15542, Gm20458,
Gm20481, Gm21983, Gm3375, Gm45140, Gm5641, Gm5851, Gm7336, Gm7816, Gm9531, Gm9755, Gm9761, Gm9830, Gnb5, Gng11, Grap, Gtf2ird1, Gvin-ps2, Gvin-ps6, Hadh, Hars1, Heatr3, Hif1an, Hsd17b7, Hsf2, Hspa1b,
Htr5b, Htra2, Hyal5, Igkv10-96, Il13, Il1r2, Il3ra, Isoc1, Itpkc, Jak3, Kcna3, Kctd14, Kctd17, Klhl23, Kmt5c, Krt80, Lap3, Lgals3, Lrfn1, Lrrc24, Ltb4r1, Lyrm4, Lzts1, Map3k10, Map9,
Mblac1, Mcmbp, Mctp1, Mgat4b, Mid1ip1, Mmp10, Mmp25, Mogs, Msc, Neu3, Noc4l, Nomo1, Notch2, Nuggc, Oit3, Pafah2, Pakap, Pcbp3, Pcdhgb6, Pcmtd1, Pdgfb, Pdpr, Pgpep1, Pim3, Pja2,
Plppr3, Pnp2, Poc1b, Ppbp, Ppme1, Ppp2r5c, Prelid2, Prrc2a, Ptp4a2, Pusl1, Pycr2, Rab39b, Rap2b, Rara, Rarg, Rest, Rflna, Rnase4, Rnf25, RP23-74O12.8, Rpl30-ps9, Rps6-ps1, Rrs1, Rtca, Rtkn,
Sdc4, Setd5, Sh3bp1, Shmt2, Slc25a19, Slc39a1, Slc52a2, Slfn2, Smo, Spon2, Srf, St6galnac2, St6galnac6, Styx, Supt16, Suz12, Taf6, Tamalin, Tap2, Tesk1, Tkt, Tlr12, Tmem51, Tnfrsf8, Tnfsf13b,
Tnfsf18, Tomt, Traf4, Trappc3, Trp53i13, Trpm4, Tstd2, Txnl4b, Usb1, Vasp, Vcl, Ydjc, Zbed6, Zbtb7c, Zdhhc16, Zdhhc8, Zfp251, Zfp382, Zfp445, Zfp599, Zfp777, Zfp871, Zfp966, Zscan25

Down-regulated or lower (250):
1700025G04Rik, AC244694.1, Ccr9, Actn1, Adam11, Adam23, Adamts14, Adamts7, Alox5ap, Ankmy2, Aoah, Apc2, Apoc2, Arhgap22, Asprv1, Avil, Avpr2, Bcl2a1a, Ca2, Cables1, Cacnb3, Calca, Cbfa2t3, Cbln4, Ccl1,
CCL21C, Ccl22, Ccl3, Ccl4, Ccl5, Ccl6, Cd14, Cd177, Cd2, Cd244a, Cd247, Cd28, Cd3d, Cd3e, Cd55, Cd7, Cd74, Cd79b, Cd8a, Cd8b1, Cd9, Cdh22, Chd8, Chil3, Clec10a,
Cntd1, Col3a1, Crispld2, Crtam, Csf2rb, Csmd1, Ctsh, Ctsk, Cxcl13, Cybb, Cyp21a1, Cyp27a1, Cyp39a1, Dapl1, Dbndd2, Ddi2, Dennd4c, Dtx1, Dusp10, Ear1, Emilin2, Entpd1, Eomes, F7, Fasl,
Fcer1g, Fcgr2b, Fcgr3, Fcrl1, Fer, Fgf3, Fgr, Flrt3, Flt3, Fn1, Fscn1, Fstl4, G530012D18Rik, Gm10076, Gm12191, Gm14410, Gm14760, Gm16867, Gm1972, Gm2163, Gm43064, Gpr18, Gramd2b, Grip2, Gzma,
Gzmb, Gzmc, H2-Eb1, H2-Ob, H2bc23, Hck, Hdc, Hoxa9, Hsd11b1, Htr7, Ifi30, Ifit1bl1, Ifitm1, Ifitm10, Igha, Ighm, Ighv1-81, Ighv5-4, Igkc, Igkv1-110, Igkv14-111, Igkv17-121, Igkv4-50, Igkv6-14, Igkv6-32,
Il1b, Il4i1, Inava, Itgam, Itgax, Kcnj8, Kctd12, Khdc1a, Klra1, Klra13-ps, Klra3, Klra4, Klra5, Klra8, Klra9, Klrc1, Klrc2, Klrd1, Klri2, Klrk1, Liat1, Lrrc71, Ly6a2, Ly6c2, Ly86,
Lyz2, Marcks, Mcpt8, Mefv, Megf6, Mreg, Ms4a4b, Ms4a4c, Ms4a6b, Ms4a6c, Ms4a8a, Myo18b, Napsa, Ncf1, Ncr1, Nkg7, Nod1, Nova2, Ear2, Nsg2, Nudt17, Oas1a, Olfm1, Padi3, Pde2a,
Pdgfa, Pdlim5, Pex5l, Pglyrp1, Pigt, Pik3r6, Pira2, Pirb, Plaur, Plbd1, Pld4, Plek, Ppp1r26, Ptpro, Ptprq, Rab44, Rarres2, Rasgrp2, Rell1, Rp1, RP24-560O24.2, Rpl3l, S100a1, S1pr5, Samd3,
Satb1, Scimp, Selenow, Sell, Sema7a, Serp2, Serpina11, Serpinb6b, Serpinb9, Serpinb9b, Spp1, Sh2d1b1, Siglecg, Slamf6, Slc28a2, Slc28a2b, Slfn1, Smim1, Spi1, Spsb4, Sptbn1, STRA13, Sulf2, Syde2, Syk,
Tbc1d4, Tbc1d8, Tbc1d9, Tgtp2, Themis, Tifab, Tmcc3, Tmem102, Tmem37, Tmsb10, Tmsb10b, Tnfrsf9, Tpsb2, Trac, Trbv5, Trf, Tubb2b, Tyrobp, Ugcg, Vmn1r32, Vstm2b, Wnt8b, Xcl1, Zfp521, Zfp961
